Diethylstilbestrol-280 mg/kg in Corn Oil-Rat-Liver-1d
Rattus norvegicus, Enrichr library DrugMatrix

Set type: genes differentially expressed in rat or human cells and tissues after a compound
Resource: https://ntp.niehs.nih.gov/drugmatrix/

Up-regulated or higher (290):
Abcb11, Acox2, Acsl4, Acy1, Adgre5, Adh1c, Adi1, Adora1, Adra1b, Adra2b, Adtrp, Auh, Agt, Ak3, Akr1a1, Akr1c14, Akr1d1, Akr7a3, Apoa1, Asgr2, Atp5f1c, Atp5f1d, Atp5mc1, Atp5pb, Atp5po,
Atp6ap2, Bcap31, Bex3, Bri3, Bsg, Btf3, Bzw1, C18h18orf32, C1qbp, Calm2, Calm3, Capn15, Cavin3, Cbs, Cc2d1b, Ccna2, Ccng1, Ccr5, Cdc42, Cdk1, Cdkn2c, Cdo1, Ces1c, Cfl1, Cited4,
Clu, Cmpk1, Cnn3, Coa5, Copb2, Cops4, Cox7b, Cr1l, Creg1, Crym, Cyb5a, Cycs, Cyp2c6, Cyp3a23-3a1, Dctpp1, Ddx1, Ddx24, Dnajc3, Dnmt1, Dram2, Eef1b2, Eef1e1, Eif2s1, Eif2s2, Eif3g,
Eif4a1, Eif4ebp1, Eif5, Emc3, Enpp2, Ephx1, Etf1, Fbxw5, Fem1b, Fkbp11, Fkbp1a, Ftcd, Gadd45a, Gars1, Gbe1, Gclc, Gda, Gdi2, Gfm1, Ghdc, Glod5, Glyatl2, Gnpnat1, Gsr, Gsta2,
Gstm1, Gsta3, Gstp1, Gstt3, Guk1, Haao, Hao2, Hikeshi, Hmga2, Hmgn1, Hmgn3, Hprt1, Hspa8, Hspe1, Ibsp, Immt, Inmt, Insig2, Isyna1, Jagn1, Katnbl1, Kcna2, Khk, Kifc1, Pnp, Kmt2b,
Lage3, Lars1, Ldlr, Lmcd1, Lnpep, Map2k5, Mat2b, Mgmt, Mgst1, Micos10, Mif, Mki67, Mrfap1, Mrpl11, Mrpl17, Mrpl18, Mrpl28, Mrpl41, Mrpl42, Mrpl53, Mrps35, Mrps5, Myd88, Naxd, Naxe,
Ncln, Ndufa5, Ndufb8, Nedd4, Nedd8, Net1, Nipsnap1, Nit2, Nme2, Npm1, Nqo1, Nsa2, Nudt4, Orm1, Osbpl9, P4hb, Park7, Peli1, Perp, Pfdn1, Pfkfb1, Pgam1, Pgap6, Pgrmc1, Plpp2,
Pnpla2, Polr2i, Pon1, Ppa1, Ppie, Prc1, Prdx1, Prdx2, Prdx4, Prps1, Psat1, Psma6, Psmb3, Psmb7, Ptgr1, Puf60, Rab11a, Rab5if, Rack1, Rai14, Ran, Rbbp7, Rbm25l1, Rbm8a, Reep6,
Rexo2, RGD1561181, RGD1563521, RGD1564906, Rheb, Rnf10, Rpl10a, Rpl21, Rpl23, Rpl32, Rpl6, Rps10, Rps11, Rps15, Rps17, Rps19, Rps20, Rps3a, Rps5, Rps6, Rps7-ps20, Rps8, Rpsa, Rrp7a, Sars1,
Sdf2l1, Sec11a, Sec11c, Selenbp1, Selenow, Serf2, Shmt2, Slc25a3, Slc25a33, Slc3a2, Slc40a1, Slc48a1, Smad5, Snrpb, Snrpel1, Snw1, Spc24, Spcs3, Spon2, Srm, Srxn1, Stat3, Stip1, Stmn1, Sult1e1,
Tacr1, Tbca, Tbce, Tceal9, Tcp1, Timm13, Tmed2, Tmem126a, Tmem147, Tmem14c, Tmem205, Tmem41a, Tmpo, Tmt1a, Tnfrsf9, Tpsb2, Trim28, Trnt1, Tsku, Ttc1, Tuba1b, Tubb4b, Txn1, Ube2b, Ube2f,
Ubl4a, Ubqln1, Ugp2, Ugt2b15, Use1, Usp5, Vdac3, Vmp1, Vps29, Vps36, Vps51, Vrk3, Wdr12, Ywhah

Down-regulated or lower (310):
Tmem254, H1f0, Reln, Cd302, Pbld1, Ctss, Ppp1r3c, Prodh1, Pgrmc2, Amacr, Ebp, HSD3B, Wfdc2, Tm4sf4, Itih4, C9, Nfib, Rnase4, RT1-Da, Cpt1a, Serpind1, Ang, Cyp2e1, Acadl, Scp2,
Scarb1, Rnls, Tmed9, C1s, Prph, Pmvk, Dpyd, Mat1a, Atp1b1, C13h1orf115, C4bpa, Lrp1, LOC120101643, C5l1, Pdia5, F10, Acox1, Rcbtb2, C3, Carhsp1, Egfr, Msrb1, Cisd1, Wbp1l, A2m,
Gucy1b2, Sephs2, Pck1, Plg, Mtarc2, LOC302085, Erlin1, Lcat, Dnpep, Ppdpf, Sts, Pdia3, Mpc1, Psmb4, Ndufv2, Tmem97, Acss2, Npc2, Sumo3, Hsd3b7, Cth, Psme2, Slco1a1, Etfb, Asgr1,
Rpl10, Serpina3c, Abi1, Apoc1, Tmbim6, Kynu, Ccl6, Dhtkd1, Nme3, Srd5a1, Ethe1, Cpb2, Aif1, C2, Selenop, Fmo1, Slc10a1, Rpl12, Fgb, Mlycd, Yipf1, Isca2, Pemt, Prodh2, Uqcrc2,
Cp, G6pc1, Dnase1l3, Tsc22d1, Vtn, Gjb1, Fbp1, Rarres2, Acp2, Psmd2, Cyp51, Crem, Fdft1, Baat, Ehhadh, Csad, Lipc, Alb, Lhpp, Msmo1, Stard10, Ldha, Cebpa, Hmgcs1, Cela1,
Smpd1, Csrp1, Gamt, Mag, Igfbp3, Maob, Tmem176a, Bkgd, Cyp1a2, Swi5, Emc10, Sdc2, Fads2, RT1-DMb, Cyp2a2, Mpdu1, Slc6a13, Copz1, Crot, Notch2, Icam1, Col18a1, Comt, Gnmt, Sc5d,
Hacl1, Rpl39, Ahcy, Arap1, Echs1, Hspa5, Serp1, Clpx, Idi1, Serpina11, Sar1b, Fabp1, Cd74, Mgat4b, Grhpr, Tent2, Cyp7a1, Optn, Itih3, Plbd1, Lamp2, Aldh3a2, Nsdhl, C1qb, Napa,
Cdc50a, Nrep, Mtarc1, Papss2, Glul, Apcs, Ctsf, Canx, Ctsc, Stac3, Rbp1, Slc66a2, Xpo7, Gck, Lypla1, Apoa5, Cdh1, Decr1, Pttg1ip, C1qc, Fabp7, Echdc2, Crat, SULT1C1, Sod1,
Clec4f, Azgp1, Aldh6a1, Fetub, Pah, RGD1565889, Vkorc1, Acsl3, Acat1, Txnip, Nt5e, Tat, Cmbl, Cideb, Sult2a1, Pnrc1, Stt3b, Stat2, Dhrs3, Gckr, Mdh2, Dgat2, Tpt1, Fth1, Atp5f1a,
Psmb9, Plaat3, Eci3, Bckdhb, Rpl29, G0s2, Cxxc5, Slc22a7, Slc25a25, Rdh11, Ca3, Fasn, Spp2, Cyp2c11, Depp1, RGD1565157, Nr1h4, Mrps7, Osgin1, Hadh, Alad, Serpina3m, Phb2, Slc19a2, Acadm,
Hsd17b6, Insyn1, Rcl1, Popdc2, Fads1, Mxd4, Acsl1, As3mt, LOC100910973, Ddc, Tst, Adora3, Upb1, Cxcl12, Gls2, C4bpb, Zfp36l1, Slco2b1, Fcgrt, Urah, Fmo5, Pecr, Slc38a3, Plpp3, Tars1,
Gc, Abca8a, Acly, Sigmar1, Abat, Proc, Acaa1b, Psmg1, Acaa2, Psme1, Amfr, Tmem135, Oaf, Echdc1, Tyrobp, Serpina10, Hp, Pon2, Apoa2, Ca5a, Ankrd13c, Mvd, Cyp3a18, Fcna, Slpi,
Lamtor4, Slc25a20, Ldhal1, Tmem150a, Rida, Cyp2c22, Sult1a1, Adhfe1, C1qa, Cyp4f6
